Organism: Homo sapiens
Source: Harmonizome dataset NIBR DRUG-seq U2OS MoA Box Gene Expression Profiles
Set type: drug perturbation
Association: gene-drug perturbation associations by differential expression of gene following drug perturbation
Measurement: gene expression by RNA-seq

Increased expression (8):
NDUFB11, RPL7A, MYL12B, FAU, S100A11, NDUFA11, RPL35, RPL15

Decreased expression (2):
SERPINE1, SYNGAP1

Gene set: BE-82-MI84_0.01uM
Dose=0.01uM, Pamidronic Acid, Farnesyl Pyrophosphate Synthase Inhibitors targeting FDPS (Novartis, 4674)
Link: https://pubchem.ncbi.nlm.nih.gov/compound/4674
